Organism: Mus musculus
Source: Enrichr library HDSigDB Mouse 2021
Set type: gene signatures collected for Huntington's disease research
Resource: https://www.hdinhd.org/

Genes (335):
Abhd1, Abhd6, Acot6, Acsl1, Acsl4, Acta1, Adarb1, Adcy9, Adora1, Agfg1, Ago2, Alcam, Alox12b, Ankrd33b, Apc, Aqp4, Arc, Arhgap5, Arhgef25, Arpp19, Arpp21, Ash1l, Asl, Atf2, Atn1,
Atp2a2, Atp2b2, Atrx, Auts2, B3galt1, Baiap2, Bcr, Bdnf, Becn1, Bhlhe40, Bmp1, Brd4, Bzw1, Cacna2d1, Cacnb4, Camk1d, Camk2a, Camk4, Camkk2, Catsperz, Cckbr, Ccn2, Ccnd2, Ccng1, Ccnh,
Cdadc1, Cdca3, Cdkn1a, Cert1, Chd4, Chn1, Chst11, Cidea, Cirbp, Cnnm1, Coch, Col19a1, Comt, Cpd, Creb1, Crim1, Cryab, Csf2ra, Csmd1, Csnk2a1, Cx3cr1, Cxcl12, Cxcl14, Cxxc5, Cyfip2,
Dbp, Dclk1, Ddit4l, Ddx6, Dgkz, Dio2, Dnajc21, Doc2a, Dusp1, Dusp6, Dusp7, Ednrb, Efhd2, Egr2, Enc1, Entpd7, Epha4, Epop, Evi5, Fam43a, Fam81a, Far1, Fbxo32, Fbxw7, Fezf2,
Fgf13, Fgfr1op2, Fmr1, Frmd6, Fst, Fut9, Gabrb2, Gabrb3, Gabrd, Gad1, Gfra2, Ggact, Glul, Gmfb, Gng12, Gng4, Gp1bb, Gpd1, Gpr83, Gprc5b, Gria3, Gria4, Grin2a, Gucy1a1, H2bc15,
Hapln1, Hcn1, Hdlbp, Hipk3, Hlf, Hnrnpa3, Homer1, Hrh3, Hsp90b1, Hspa1b, Id2, Ier5, Ier5l, Igfbp4, Igfbp5, Igfbp6, Ighm, Il13ra2, Itgav, Itpka, Itpr1, Jdp2, Kalrn, Kcnab3, Kcnb1,
Kcnc1, Kcnd2, Kcnh1, Kcnh7, Kcnip3, Kcnq5, Kctd1, Kdm5a, Kdm7a, Kif1c, Kif5c, Klf10, Klf7, Lamp5, Lasp1, Lingo1, Lpgat1, Lpl, Lrrk2, Malat1, Map1b, Map1lc3a, Map2, Map3k5, Mapk6,
Mapk8, Marcks, Marcksl1, Mark2, Mark4, Mast3, Mau2, Mbp, Med1, Metrnl, Mettl21a, Mgll, Mtpn, Myh6, Myh7, Myl4, Naa15, Ncam2, Ndn, Nectin3, Net1, Neto1, Ngef, Nlk, Nptxr,
Nr2c2, Nr3c1, Nrip1, Olfm1, Parm1, Pcbd1, Pcdh7, Pcmtd1, Pcp4, Pcsk1n, Pde1a, Pde7a, Pdzrn3, Phactr1, Piga, Pitpnc1, Plcb1, Plcb4, Plxna2, Plxnc1, Plxnd1, Pnck, Ppargc1a, Ppp1r1b, Pradc1,
Prickle1, Prkacb, Prkca, Prkcb, Psors1c2, Pten, Ptgs2, Ptk2, Ptn, Purb, R3hdm1, Rab24, Rab3c, Rabl6, Rapgef4, Rasd1, Rasd2, Rasgrf2, Rasgrp1, Rasl10a, Rbp1, Rcan2, Reln, Rem2, Rgs4,
Rgs8, Rilpl1, Rimklb, Rin1, Rock2, Rph3a, Rreb1, Rspo1, Sacs, Sbno1, Scn1a, Sec14l1, Secisbp2l, Sel1l, Sema7a, Sfmbt2, Slc12a2, Slc1a2, Slc29a4, Slc4a4, Smad3, Smarca4, Snd1, Sorcs3, Sord,
Spcs3, Spock1, Spr, Spred1, Srek1, Srpk2, Ssr1, Sstr2, Stard10, Stard8, Stau2, Syne1, Syp, Syt1, Tal1, Tanc1, Tbl1x, Tenm1, Tesc, Tfcp2, Tfrc, Tgs1, Thoc2l, Thrsp, Tle1,
Tmem132a, Tmem47, Tmem59, Tnfrsf25, Tnnc1, Tpbg, Tpr, Trib1, Trim2, Trpc3, Tspan5, Ttc14, Ttc39b, Twf1, Twf2, Tyro3, Uhmk1, Usp2, Vamp1, Vip, Vwf, Wfdc12, Wfs1, Wnk1, Wwtr1,
Xpr1, Zbtb16, Zc3h15, Zdhhc14, Zeb2, Zfhx3, Zfhx4, Zfp91, Zfpm1, Zmynd8

Gene list: Expression In Forebrain Of 11 Wk SCA1 Spinocerebellar Ataxia 1 Mice GSE2867
Study: GSE2867
